# CPC013 HA1E 6H-BRD-A32214171-10.0

Organism: Homo sapiens
Source: Enrichr library LINCS L1000 Chem Pert
Set type: genes differentially expressed after treatment with a drug or compound
Resource: https://clue.io/

Up-regulated or higher (55):
ABCA4, ACAA2, ADAM11, ADCY2, ADH5, AGER, AKR1A1, ARIH1, ASAP2, ATP2C1, ATP6V0E1, BBS4, BIRC2, CASC3, CHRM5, DTL, ERAL1, ESR1, EXT1, FLJ42627, FRMPD4, GAPDH, GATA2, GRN, GTF2H3,
GYS1, HEATR1, IFT122, IL16, IL27RA, IL6ST, INF2, ING1, INHBE, ISL1, LSM14A, MOCS2, MSX1, MVB12B, NAP1L1, NKAPD1, NMT1, NPHP4, NUBP2, PKP3, PLCE1, PPP1R14B, PRAF2, PREPL, PTK2B,
SLC19A4P, ZNF783, ZNF821, ZNHIT2, ZNHIT6

Down-regulated or lower (34):
- ABCA5 (ATP binding cassette subfamily A member 5)
- DMAC2 (distal membrane arm assembly component 2)
- AMPD2 (adenosine monophosphate deaminase 2)
- EFHD1 (EF-hand domain family member D1)
- FEV (FEV transcription factor, ETS family member)
- RRAGA (Ras related GTP binding A)
- ABCG1 (ATP binding cassette subfamily G member 1)
- CASP2 (caspase 2)
- GNG11 (G protein subunit gamma 11)
- DNAJC4 (DnaJ heat shock protein family (Hsp40) member C4)
- TMEM109 (transmembrane protein 109)
- AP1M2 (adaptor related protein complex 1 subunit mu 2)
- YRDC (yrdC N6-threonylcarbamoyltransferase domain containing)
- OXCT1 (3-oxoacid CoA-transferase 1)
- GPAA1 (glycosylphosphatidylinositol anchor attachment 1)
- GATA3 (GATA binding protein 3)
- CSTF1 (cleavage stimulation factor subunit 1)
- ELOC (elongin C)
- DNAH17 (dynein axonemal heavy chain 17)
- ABHD2 (abhydrolase domain containing 2, acylglycerol lipase)
- TBC1D31 (TBC1 domain family member 31)
- BMAL1 (basic helix-loop-helix ARNT like 1)
- ARHGAP44 (Rho GTPase activating protein 44)
- ATXN1 (ataxin 1)
- ATF7IP (activating transcription factor 7 interacting protein)
- WDR26 (WD repeat domain 26)
- PLEKHM1 (pleckstrin homology and RUN domain containing M1)
- CACNA1I (calcium voltage-gated channel subunit alpha1 I)
- TIPARP (TCDD inducible poly(ADP-ribose) polymerase)
- DHRS2 (dehydrogenase/reductase 2)
- CAPRIN1 (cell cycle associated protein 1)
- RTN2 (reticulon 2)
- SGCB (sarcoglycan beta)
- CEP135 (centrosomal protein 135)
